# CPC006 HEPG2 6H-pf3845-10.0

Organism: Homo sapiens
Source: Enrichr library LINCS L1000 Chem Pert
Set type: genes differentially expressed after treatment with a drug or compound
Resource: https://clue.io/

Up-regulated or higher (47):
AAK1, ABAT, ABCA1, ADARB1, ADCY1, ANKRA2, AOX1, ATP2B1, ATP6V0E2, BNC2, CA4, CACFD1, CACNA1I, CARMIL1, CBX3, CCL19, CCR9, CDC42, CIB2, CORO1A, CREB1, DKK3, DNTTIP2, EHMT1, EIF4B,
ESR1, GUF1, HDAC6, HEMK1, HNRNPH2, HSPA13, IL16, INO80B, KERA, KIF5C, LAP3, LAX1, NOP14-AS1, NTRK2, OLFML2B, OSBPL7, SH3BP5, SLC5A6, SNTB2, SPICE1, UTP14A, XPNPEP1

Down-regulated or lower (44):
ADCY2, ARIH2, ASGR1, ATP8B2, BZW1, C3, CA12, CACNB2, CASP6, CAT, CCND3, CEP135, CEP57, CLCNKB, CNOT4, CNOT8, CPPED1, DAXX, DCUN1D4, DDX27, DKFZP434A062, DR1, DYNLT3, ETF1, ETV7,
FAP, FTSJ1, FZD9, GINS2, GINS3, GML, GNG5, GZMK, IFI44L, IL17RC, IMPDH1, ITGA2B, KEAP1, LDAH, LDOC1, NPM1, PSMD2, RETREG2, TUBB6
